Organism: Mus musculus (genes given as human orthologs)
Source: ChEA3 benchmark signatures
Content: genes that go up after a single transcription factor is knocked out, knocked down or overexpressed (GEO study)

Genes (170):
ABTB2, ACADL, ACKR1, ACTN2, ADGRD1, AFAP1L1, AGA, ANK1, ANKRD6, ARMC7, ATOSA, ATP2B3, B3GNT2, BBS9, BCL2, BEND5, BMPER, C8G, CACHD1, CCSER1, CD302, CDC50B, CEP78, CHD7, CLYBL,
CNTN3, CNTN4, CNTNAP4, COL4A1, COL4A2, CPNE6, CRISPLD2, CSGALNACT2, CTSO, DDX4, DISP3, DUSP11, DUSP4, EN2, EXOC3L1, FADS1, FBXL21P, FLRT3, FOCAD, G0S2, GALNT18, GNB1L, GPC6, GPR6, GTF3A,
HAUS1, ID1, IER3, IGF2BP2, IPPK, ITGB7, JPT2, JUN, KANK1, KANK4, KIFC3, KRT12, LBR, LDLRAD3, LEKR1, LGI2, LHFPL6, LMO1, LONRF1, LRP12, LRP1B, LRRC1, LRRC4, LRRTM1, LSAMP,
LXN, LY96, MAB21L1, MAP2, MAP3K20, MLPH, MPPED2, MRE11, MTMR7, MYRIP, NOVA1, NPC1L1, NRSN1, NUP37, OVGP1, PARP8, PBX3, PCBD1, PCDH11X, PCDH7, PCDH8, PCED1B, PDCD11, PDE1B, PERP,
PFAS, PGM1, PGM3, PIWIL2, PLAAT1, PLEKHA8, PLPPR5, PLS1, PNCK, PNMA2, PPP2R2B, PROM1, RAB39B, RAB4A, RAI2, RALYL, RAMP1, RBFOX1, RBM3, RETSAT, RHOB, RHOBTB1, RIMBP3, RNF182, RNPC3,
RPS4XP3, RRAS2, RTL5, SACK1D, SASH1, SCAMP1, SDK1, SDSL, SEC24D, SERAC1, SGCE, SH3GL3, SHISA2, SIPA1L2, SKP2, SLC22A23, SLC24A3, SLC6A7, SMAD2, SMAD3, SNORD104, SPAG1, SPARCL1, SPSB4, ST6GALNAC5,
ST8SIA2, STXBP5L, SULF2, SZRD1, TAC4, TANGO6, TDP1, TGFBR3, THAP3, TMEM123, TPD52L1, TRIAP1, TUNAR, TXNDC16, UNC5B, WIPF1, YY2, ZBTB16, ZNF483, ZNRF3

Experiment: MECP2 KO MOUSE GSE8720 CREEDSID GENE 2417 UP
